# benzamil

Organism: Homo sapiens
Source: DSigDB
Evidence: expression signature from Connectivity Map microarrays

Up in MCF7 cells (6):
- ATF3 (activating transcription factor 3)
- CHAC1 (ChaC glutathione specific gamma-glutamylcyclotransferase 1)
- DDIT4 (DNA damage inducible transcript 4)
- GDF15 (growth differentiation factor 15)
- MAFF (MAF bZIP transcription factor F)
- SLC7A11 (solute carrier family 7 member 11)

Up in PC3 cells (4):
ABI3BP, CHAC1, KLHL24, LINC00273
